Organism: Mus musculus
Source: Enrichr library Ligand Perturbations from GEO
Set type: genes differentially expressed after treatment with a ligand
Resource: http://www.ncbi.nlm.nih.gov/geo/

Up-regulated or higher (317):
Gpr15lg Abhd17a Actg1 Adamts1 Ahcy Aimp2 Aldoa Angpt2 Anxa2 Arf1 Arhgdia Arl1 Arl5a Atf5 Atl2 Atp5f1b Atp5f1d Atp5f1e Bnip3 Bsg Bst2 C1qbp Calr Capn2 Ca12
Cav1 Ccdc6 Ccdc80 Ccl8 Cct6a Cct7 Cd34 Cd44 Cdkn1a Cdr2l Cebpb Ckap4 Clic1 Cnn1 Col12a1 Col16a1 Col5a1 Col6a1 Col6a2 Col6a3 Cope Cox6c Cr1l Crabp2 Creld2
Cryab Csrp2 Ctr9 Cyb5r1 Cyp7b1 Dctn3 Ddx24 Dennd5a Desi2 Dio2 Dkk2 Dpysl3 Dstn Dynll1 Eef2 Egln1 Eif3d Eif3e Eif4a1 Eif4ebp1 Eif6 Elovl5 Eno1 Eno1b Enpp2
Erdr1x Ero1a Errfi1 Esd Etfdh Fam162a Farp1 Fau Fbn1 Fhl1 Frzb Fzd2 Gadd45g Gapdh Gdf10 Ghr Gja1 Gm10335 Gm10709 Gm12508 Gm16374 Gm9790 Gnai2 Gng12 Got1
Gpam Gps1 Grem2 Grpel1 H2az1 Hacd4 H2ac23 Hk1 Hk2 Hspa4 Hspa5 Hspd1 Htra1 Ier3 Ifi202b Ifi35 Ifit1 Ifit3 Igfbp3 Igfbp6 Igtp Il4ra Il6st Ilk Impdh2
Ipo5 Iqgap1 Irs1 Irx1 Isg15 Itgb5 Kars1 Kdelr2 Krt18 Lbh Ldha Lgals3 Lgals3bp Lpar1 Lpl Lxn Manf Map2k1 Map7d1 Mast2 Mcfd2 Micos10 Mif Mmd Mrfap1
Mrps16 Mrto4 Mtx1 Myadm Myl9 Mylk Naf1 Nars1 Nbl1 Ndfip2 Ndufb8 Nek9 Npm1 Npy1r Nutf2 Ogn P4ha1 P4ha2 P4hb Pabpc4 Palld Papss1 Pcca Pcna Pcyox1
Pdgfc Penk Pfdn6 Pfkl Pfn1 Pgam1 Pgk1 Pgls Pgm2 Pgp Pgrmc1 Phf10 Gpi1 Pkig Pkm Plin2 Plod1 Plod2 Pmepa1 Polr1d Polr2c Ppa1 Ppp1r18 Ppp3ca Ppp4c
Praf2 Prdx6 Prkcsh Prpf19 Psat1 Psma2 Psmb5 Psmd14 Psmd2 Psmd8 Qsox1 Rack1 Ranbp1 Rasl11b Reep5 Rexo2 Rgs4 Rpl12 Rpl13 Rpl14 Rpl19 Rpl23a Rpl27a Rpl28 Rpl31-ps12
Rpl31-ps17 Rpl34 Rpl36 Rpl38 Rpl41 Rpl6 Rpl7a Rpl8 Rpn1 Rps10 Rps12 Rps21 Rps27rt Rps3 Rps5 Rps6-ps4 Rps8 Rpsa Rras2 Rtn4 Ruvbl2 S100a16 S100a4 S100a6 Scand1
Scd2 Sec13 Sec61a1 Sec61b Sec61g Senp3 Serp1 Serpinb6a Serpine1 Serpinh1 Sfrp4 Shisa5 Slbp Slc16a1 Slc16a3 Slc25a5 Slc2a1 Slc30a4 Slc7a5 Smyd2 Snrpb Socs2 Spcs2 Specc1 Spon2
Spp1 Sprr1a Sra1 Srm Srpx Ssr3 Sumo2 Tagln Tagln2 Tars1 Tcp1 Tgfbr2 Thbs2 Timm13 Timm8b Timp3 Tm9sf1 Tma7 Tmem234 Tmem45a Tmsb10 Tnc Tomm5 Tpi1 Tpm2
Tspo Tubb5 Tubb6 Txn1 Txndc5 Ube2c Ube2g1 Ube2s Uqcrfs1 Usp18 Vcp Xpnpep1 Ybx1 Ybx3 Chchd2l2 Zfp275 Zyx

Down-regulated or lower (283):
1200015M12Rik, 1200016E24RIK, Stmp1, A2m, Morf4l1-ps1, Abhd4, Acta2, Actb, Adamts5, Akr1a1, Akr1b1, Akr1b8, Alcam, Anxa3, Apbb2, Apoe, App, Asah1, Atp1b1, Atp5mc1, Atp5mc3, Atp5mf, Atp5pf, Atp6ap2, Atp6v0c,
B2m, Basp1, Bex3, Bgn, Bmp4, C1s1, C3, Capn6, Ccl2, Ccl7, Ccn2, Ccn4, Cd302, Cd81, Cd99, Cdc42ep3, Cdkn1c, Cdkn2b, Chchd10, Chchd2, Clcn5, Col3a1, Col4a1, Col4a2, Col5a2,
Coro1b, Cox4i1, Cox5b, Cox6b1, Cox6b2, Coxfa4, Crim1, Crip2, Csrp1, Cstb, Ctla2a, Ctnnb1, Ctsa, Ctsc, Ctsd, Ctsl, Cttn, Cxcl12, Cyb5r3, Cyba, Dcn, Ddah2, Dlg1, Dnajc7, Drap1,
E430024C06RIK, Eef1a1, Eif3c, Eif3f, Eif4a2, Emc2, Emp3, Ephx1, F2r, Fbln1, Fbln2, Fbn2, Fcgrt, Fkbp9, Fmo1, Fmo2, Fmo3, Fn1, Fst, Fstl1, Fth1, Ftl1, Gas1, Gas6, Gcdh,
Gdi2, Gdpd2, Rps18-ps6, Gm10269, Gm13430, Ubb-ps, GM3601, Gm4076, Gm5526, Gm5805, Ncoa4-ps, Gm6788, Gm8225, Gpc4, Grb10, Grn, Gsta4, Gstp1, H3f3a, H3f3b, Hadh, Hmga2, Hmgn1, Hmgn2-ps1, Hnrnpab,
Hspb1, Hspb8, Icam1, Id3, Idh2, Ifi30, Ifitm2, Igfbp2, Igfbp4, Igfbp7, Il10rb, Iscu, Islr, Jund, Kxd1, Laptm4a, Lbp, Lcn2, Ldhb, Lgals1, Lgmn, Limch1, Llph, Lmcd1, LOC100044627,
LOC100503721, LOC630855, Lox, Loxl1, Ltbp2, Lum, Lyz1, Lyz2, Man2a1, Man2b1, Mbnl1, Mdk, Meg3, Meis2, Mfap2, Mfap5, Mgp, Mmp14, Mmp2, Mmp23, Mpc2, Mt1, Mt2, Mtch1, Mxra8,
Myl6, Ndufa1, Ndufa2, Ndufa3, Nedd4, Niban2, Nid2, Nkain4, Nme2, Nono, Npc2, Pappa, Parm1, Pcolce, Pdlim3, Pef1, Peg3, Phgdh, Phlda3, Phyhd1, Plac9, Plekhf1, Plekhg2, Plxnb2, Pmp22,
Postn, Ppia, Prdx1, Prdx5, Prickle1, Prmt2, Prnp, Ptgis, Ptn, Rab8a, Rbp1, Rcn2, Rcn3, Rhoq, Rnase4, Rnaset2a, Rnh1, Romo1, Rpl10a, Rpl11, Rpl17-ps10, Rpl17-ps9, Rpl23, Rpl35, Rpl35a,
Rplp2, Rps14, Rps16-ps2, Rps17, Rps2, Rps20, Rps23, Rps26, Rps3a1, Rsu1, S1pr3, Saa3, Selenop, Serpina3g, Serpina3n, Serpinf1, Serping1, Sfr1, Sh3bgrl3, Slc1a6, Slc25a4, Slit2, Smpdl3a, Snap47, Sorcs2,
Sparc, Sparcl1, Spin1, Sptbn1, Sulf2, Svep1, Tceal9, Tgfb3, Timp1, Timp2, Tinagl1, Tjp1, Tm4sf1, Tmem176a, Tmem176b, Tmem98, Tmsb4x, Tnfaip2, Tpm1, Tpm3, Tpt1, Tra2b, Trappc2l, Trappc3, Trio,
Tsc22d1, Tuba1a, Tuba1b, Txnip, Vcam1, Vdac2, Vps4b, Wls

Gene set: estradiol_mouse_urogenital sinus mesenchymal cells_GSE16854_ligand:152
Study: GSE16854
